# CPC012 PC3 6H-BRD-K86269644-10.0

Organism: Homo sapiens
Source: Enrichr library LINCS L1000 Chem Pert
Set type: genes differentially expressed after treatment with a drug or compound
Resource: https://clue.io/

Up-regulated or higher (36):
- AKR1C3 (aldo-keto reductase family 1 member C3)
- ANKRD12 (ankyrin repeat domain 12)
- APOE (apolipoprotein E)
- ATG12 (autophagy related 12)
- BNC2 (basonuclin zinc finger protein 2)
- C1QL1 (complement C1q like 1)
- CASKIN2 (CASK interacting protein 2)
- CCL5 (C-C motif chemokine ligand 5)
- CD81 (CD81 molecule)
- CDK10 (cyclin dependent kinase 10)
- CLN3 (CLN3 lysosomal/endosomal transmembrane protein, battenin)
- CPNE6 (copine 6)
- ECEL1 (endothelin converting enzyme like 1)
- EHMT1 (euchromatic histone lysine methyltransferase 1)
- EIF2B3 (eukaryotic translation initiation factor 2B subunit gamma)
- EP300 (EP300 lysine acetyltransferase)
- EPS8L1 (EPS8 signaling adaptor L1)
- FAM149B1 (family with sequence similarity 149 member B1)
- GAR1 (GAR1 ribonucleoprotein)
- GATA3 (GATA binding protein 3)
- GGA1 (golgi associated, gamma adaptin ear containing, ARF binding protein 1)
- HEBP1 (heme binding protein 1)
- HLF (HLF transcription factor, PAR bZIP family member)
- HLTF (helicase like transcription factor)
- ITGA2 (integrin subunit alpha 2)
- LPGAT1 (lysophosphatidylglycerol acyltransferase 1)
- MAPKBP1 (mitogen-activated protein kinase binding protein 1)
- MTERF3 (mitochondrial transcription termination factor 3)
- NEU2 (neuraminidase 2)
- NRF1 (nuclear respiratory factor 1)
- PREPL (prolyl endopeptidase like)
- SMNDC1 (survival motor neuron domain containing 1)
- STUM (stum, mechanosensory transduction mediator homolog)
- UTP25 (UTP25 small subunit processome component)
- ZSCAN12 (zinc finger and SCAN domain containing 12)
- ZYX (zyxin)

Down-regulated or lower (17):
- ACSF2 (acyl-CoA synthetase family member 2)
- ATP2B2 (ATPase plasma membrane Ca2+ transporting 2)
- BNIP3 (BCL2 interacting protein 3)
- HTR5A (5-hydroxytryptamine receptor 5A)
- IFNA14 (interferon alpha 14)
- IL6ST (interleukin 6 cytokine family signal transducer)
- ITCH (itchy E3 ubiquitin protein ligase)
- KRT31 (keratin 31)
- MAPKAPK2 (MAPK activated protein kinase 2)
- NPEPL1 (aminopeptidase like 1)
- NTRK2 (neurotrophic receptor tyrosine kinase 2)
- PCMT1 (protein-L-isoaspartate (D-aspartate) O-methyltransferase)
- PKLR (pyruvate kinase L/R)
- PRX (periaxin)
- RBMS1 (RNA binding motif single stranded interacting protein 1)
- RREB1 (ras responsive element binding protein 1)
- WNT7A (Wnt family member 7A)
